# GTPBP3

Organism: Homo sapiens
Source: Harmonizome dataset CM4AI KOLF21J CRISPRi Gene Perturbation Atlas
Set type: gene perturbation
Association: gene-gene perturbation associations by differential expression of gene A following perturbation of gene B
Measurement: gene expression by RNA-seq

GTP binding protein 3 (mitochondrial). This locus encodes a GTP-binding protein. The encoded protein is localized to the mitochondria and may play a role in mitochondrial tRNA modification. Polymorphisms at this locus may be associated with severity of aminoglycoside-induced deafness, a disease associated with a mutation in the 12S rRNA. Alternatively spliced transcript variants encoding different isoforms have been described. [provided by RefSeq, Sep 2010] (NCBI Entrez Gene Database, 84705)

Increased expression (203):
ATOH7, SLC2A7, TUBB1, SLC38A3, HIGD1C, ZNF534, GOLGA6L4, OLAH, C19orf67, STMND1, INSRR, LSMEM2, ST6GALNAC1, PECAM1, SMPD4, CHRNG, CIMIP3, TLDC2, EDN1, PRSS21, TTC29, ADHFE1, SERPINA12, ADAD2, GYPB,
MLEC, RSPO3, OR8A1, CD209, GSTM5, TNFSF15, PRSS41, MAP7D2, PON1, HBZ, AVP, BMP3, TRAT1, OIT3, THEMIS, NMUR1, SPATA22, BOLA2, VSX1, DDC, POSTN, TRPV6, BSX, ZSCAN22, PARP14,
KCNE2, SPINK13, CRYGB, CCDC87, SPATA31H1, NEURL3, ADRB1, TTR, TSPAN1, ABHD14B, FAM228A, ASIC3, ASIC4, ACER1, C3AR1, USP8, LY6S, EPCIP, SMIM32, OOSP4A, CFAP276, CATSPERZ, CCN3, H1-6, SAMD15,
BARX2, ATP13A4, SPATA31G1, P2RY6, WEE2, FABP9, TSSK6, HLF, MS4A4A, ACOT1, LRFN1, NKX2-5, ATP2B3, GNPDA1, C1QTNF1, SLC45A2, DMBX1, TACSTD2, DSG1, CLDN9, LIPH, SMCO3, OR52N4, FGG, HK3,
CWH43, PRPH, P2RX1, ZNF143, VWA7, LYL1, KLHL10, CLEC4C, KLF1, CYP1A1, SPATA31E1, CLRN2, EBLN1, CST1, DYDC1, ANKRD55, TSLIG3A, MORN5, GOLGA8R, SLC36A2, GJC2, TEX29, CASQ2, KCNA1, LY6G6D,
LRRC25, RIBC2, PPAN, CYTH4, AKR7A3, TMEM37, B4GALNT1, DMRT1, DMRT3, AGAP2, ERICH3, MRLN, KCNK3, TGM6, WDFY4, SPNS3, TEX36, LRRC31, LPAR5, PRRX1, RCC2, PRR15L, LST1, SLC51B, APOL3,
MMP13, KCNK15, CCL25, FNDC1, RBP4, GAL3ST2, IRX5, MROH2A, IL17B, DYTN, HSF4, OXER1, CDON, MAPK11, JPH3, TOR1AIP1, MRTO4, ELAC2, AQP4, UBQLNL, SLC49A3, FAM209B, FAM209A, MORN1, CRYBG2,
GTF2H1, PDE3A, ZNF843, ARHGEF2, ROBO2, FCRL5, KANSL2, CA9, SPATA18, LDB1, SNX17, GATAD2A, TPPP3, METRNL, PRR36, SEMA3A, MAPK8IP3, FOXL2NB, TEX22, GYG1, KIF5B, GRIA2, WDR91, ZNF92, WRAP73,
NPIPA1, USP35, ZC3H12B

Decreased expression (95):
PLA2G4B, RGL3, IQCN, DEUP1, CPLANE2, TMEM154, GTPBP3, H4C5, CTCFL, BMP8B, CYP2A13, PTX3, PCDHB9, DTX3L, GSG1, WDR5B, C1QTNF2, MYL7, EVPL, NDUFB6, ALOX15, SCARA5, H4C16, RTL9, CARMIL3,
CPHXL2, ZNF527, SPAG4, PRR18, LECT2, HSPB6, AWAT1, INAFM1, OR8D4, PTPRS, SVEP1, ARID5A, MEIG1, GFRA3, AK4, FBXL22, DDHD2, JAK3, KRT18, HS3ST6, MRPL47, KCNK9, LIMCH1, NUTM2G, UBXN10,
CNR2, MICU2, SPDYE2B, SLC34A2, SLC11A1, PCDHGB4, CACNA2D4, MICOS13, PHYHIPL, CENPU, RGS16, TCEAL3, DDIT4, ADORA2B, MINK1, DDX31, NCLN, COMMD8, LRRC51, TXNIP, KCNH6, HSD3B7, TMEM54, SLIT2, TPP2,
ZMAT2, ADGRD2, HDAC10, DOHH, MPV17, NPSR1, ZNF418, COL9A2, ZNF529, FARP2, FADS1, PPP1R13B, CDC7, USP42, YAP1, JPH1, MAP7D3, POM121, ARL17A, SESTD1
